Screen: Cell-essential genes in HT-55
Species: Homo sapiens
Database: BioGRID ORCS
Description: Genes with a Scaled Bayesian Factor (BF) greater than 0 were identified as fitness genes (hits) for this cell line in this CRISPR screen. The modified BAGEL analysis computed gene-level BFs by the sgRNAs by averaging them instead of summing them. A 5% FDR threshold was used.
Cells: HT-55 (Colorectal Cancer Cell Line)
Setup: Timecourse, 14 Days
Phenotype: cell proliferation
Library: Human CRISPR Library v.1.1 (CRISPRn, knockout, Cas9)
Format: Pool, negative selection
Genes scored: 17995
Analysis: BAGEL
Hit criterion: Score.1 (Bayes Factor) > 0.0
Study: Behan FM (2019), PMID 30971826

Hits (1003):
EEF1A1, SPC25, SCD, GINS1, RPL23, DHDDS, RACK1, SF3B3, RPL13, IPO13, PPWD1, RPA1, YRDC, YARS1, UBL5, THOC2, SRP54, SOD1, SNRPG, SNRPF, SNRPE, SNRPD3, SNRPA1, SMU1, RPS28,
RPS20, RPS18, RPS15A, RPS15, RPL8, RPL7, RPL5, RPL37A, RPL34, RPL32, RPL31, RPL30, RPL3, RPL26, RPL21, RPL18A, RPL17, RPL15, PSMB3, PSMA3, PRPF38A, POLR2B, POLR2A, PLK1, PHF5A,
PCNA, NPIPA5, SNU13, NARS1, MAD2L1, LSM2, KIF11, H2BC9, H2BC3, FAM86B1, EIF4E, DTL, DHX9, DARS1, CDC27, CCT6A, CAPZB, BCL2L2-PABPN1, DONSON, WDR33, RPL11, SBDS, CSE1L, RPL12, H3C13,
RPS3, SEC61A1, GGPS1, EIF3F, IMP3, VCP, PKMYT1, BIRC5, PSMA1, SAP30BP, WDR1, KIF23, PSMB1, PSMB6, EIF1AX, SNRPD1, RPS14, SSU72, SF3B5, GINS4, CPSF3, HSPA9, NSF, CIAO3, NSA2,
RUVBL2, ECD, RRM1, SPC24, EIF3B, UBA52, IARS1, PUF60, GTPBP4, POLD1, RPS19, RPL10A, CCT8, RPS23, PSMA6, SF3B6, GINS2, RAN, RPL24, POLR2G, RPS8, RPS7, CCNK, INTS11, MAT2A,
COPB1, ARIH1, AURKB, ATP6V0C, SRSF3, HMGCS1, CDK1, YKT6, UPF2, ACTL6A, POLR1F, RCC1, DENR, CKAP5, DDX56, PHB2, RPS21, PHB1, TICRR, RPA3, PRELID1, TRAPPC3, FAU, WEE1, LSM3,
SF1, UBE2I, PDPK1, ENY2, RANGAP1, CTNNB1, HNRNPK, RPL6, RPL27A, CFAP298, LUC7L3, NEDD1, CLP1, EIF4A3, DNM2, DBR1, NAA38, TCP1, CCT3, NAA50, PSMA2, POLR2C, SMARCB1, CARS1, SARS1,
CFL1, SRP19, LSM7, GTF2B, LTO1, RBX1, PSMD2, UTP15, ORC6, XRCC6, ELOC, AARS1, COPB2, LSM5, HARS1, ABCE1, MAK16, KARS1, RPLP1, ACO2, DYNC1I2, HSPA8, CDC7, KRTAP5-10, QARS1,
SCFD1, RPL36A, CTCF, ANAPC10, RPF2, PSMC3, RHEB, YJU2, RPS11, KRTAP9-4, IGBP1, H2BC21, NUDT21, NEDD8, PPP1R10, PFDN6, H2BC18, RPSA, RPA2, EFL1, ATP6V0D1, PPP4C, RBM14, SMC4, PRPF31,
SRSF2, PLRG1, RPL36, SNAP23, DTYMK, TTC27, PPIL2, TOP2A, ATP6V1A, LARS1, DKC1, EIF3A, POLR3A, NCBP2, MYC, RSL24D1, SDE2, ISCA1, POLR2F, CDC45, PSMB5, RIOK1, ATP5F1A, SF3B2, INTS9,
DHX36, TOPBP1, CDC23, NUTF2, COPS6, FAM133B, LCE2A, CENPM, THOC5, PSMD12, BRF2, RPAP1, DEFB4A, CTDP1, SUPT16H, SF3B4, MPHOSPH10, MARS1, EIF1, EXOSC9, COPS5, VPS28, RABGGTB, PRPF19, INTS6,
SEC13, DUT, VCY, CDC20, TRAPPC8, VARS1, PFN1, ELP5, NRF1, RRN3, PPIA, NAT10, CHAF1B, MAGOH, ERH, U2AF1, TOMM22, ATP6V1B2, MCM7, TUBG1, EXOSC6, MED28, RAD51, EFTUD2, AK6,
PSMG4, TSR2, DHX15, RFC5, ISCU, XRN2, PRPF38B, PSMB4, MTBP, RPS4X, EIF2S3, POLR3F, WARS1, PSMD6, EIF3G, PRAMEF6, GOLGA6A, PRIM1, RGPD6, TBCA, XAB2, CENPK, NIP7, DHPS, CHMP2A,
RPS13, H2BC4, SNRNP35, MED14, HMGN5, NIFK, RARS1, CHEK1, SNRNP25, LLPH, H2BC7, TONSL, SS18L2, RPL19, PRAMEF5, MCM2, PPP1R7, GTF2E2, RBM39, HAUS1, RPP14, VNN2, TRMT112, CCT2, LCE1A,
RPS5, PAFAH1B1, ERCC3, ESPL1, EEF2, PLA2G10, DDOST, RFC2, TUBB4B, EIF3CL, DDB1, CDC123, RPS9, SNRPD2, EIF3I, BCAS2, POLR3H, PLK4, TXNL4A, GEMIN5, EIF4A1, NOL10, RSL1D1, PSMC4, ADSL,
TARS1, SART3, DDX54, POLR3B, LSM4, NUP160, HNRNPL, LONP1, FBXW11, TNPO3, HAUS3, CDC16, RPS12, TAF1B, PPP1R8, MRTO4, EIF5A, TUBGCP4, LAS1L, NOP16, RBMX, GMPPB, CENPN, TERF1, PRPF4,
DMAP1, DDX59, POLR2H, UFD1, PMF1, IGF1R, HEATR1, TFRC, CENPC, ACTR10, ATXN10, EIF2B4, KBTBD2, GRPEL1, SDAD1, SPDL1, LCE1E, RPS16, SLC4A7, PSMC6, EIF4G1, RPL22, EIF3D, AAMP, WDR70,
RCL1, SF3A2, SRSF7, IRS2, HAUS4, NUP88, KRTAP9-6, BRF1, TCEAL7, RPL14, PSMD14, KRTAP4-11, UBE2M, NUBP1, HCFC1, CLNS1A, ATP2A2, RPLP2, PSMA4, SF3A3, SNW1, ELP2, PSMA7, KPNB1, RHOQ,
NDUFB3, MIOS, FASN, DAD1, RNMT, GTF2E1, RUVBL1, CENPW, NUF2, UTP4, SACM1L, POLR1B, COPG1, CNOT3, KLF5, CDC6, SEH1L, TOMM20, EPRS1, WDR43, CDT1, NHP2, CPSF2, SNRNP200, ZNHIT2,
PIK3CA, TAS2R46, H3C14, RBM48, EIF2B2, DDX49, CTNNBL1, SLC9B1, RRP1, POLA2, ZPR1, BYSL, TTK, POP5, RPL29, UBB, TMED10, PCID2, RPL18, ZCCHC9, POLD2, LYRM4, SMARCA5, BOP1, H2AC17,
CDK7, EXOSC3, MCM3AP, CHAF1A, NRBP1, PWP2, MED31, HSBP1, TUT1, SNRNP27, INTS7, EXOSC7, RRAGC, WDR18, RPL4, NCAPG, COPA, DHX16, PMF1-BGLAP, ZBTB11, GPN2, MAX, SF3A1, ANKLE2, DDX20,
SNAPC1, TRAPPC1, EIF2B3, H2BC11, PPAN, RABGGTA, POLR2L, RPS10, ORC4, EIF2B5, TRNT1, CDK11A, MED11, ELP3, RPS2, KAT8, CLTC, CSNK1A1, RPS6, H2BC13, CSTF3, TUBA1C, CSNK2B, RPL27, ERGIC2,
U2AF2, ARL2, RPL7A, NOC2L, RBM22, DDX47, PPP1R11, WDR77, PDCD11, BUB3, ABCF1, CIAPIN1, RPLP0, SIN3A, TSG101, MED6, SON, FARSB, CENPE, MED30, RPP38, PLGLB2, FDPS, ZNF429, UQCRFS1,
WDR46, ECT2, SDHC, YWHAE, NUP155, RPL38, MAGOHB, KIN, NDC80, WDR73, RPL35A, ABCB7, MDN1, UBTF, STX4, PPAT, AQR, ARCN1, NUP133, FLCN, GUK1, MCTS1, RAD51C, RBBP8, DPH3,
MICOS10, ZBTB35, ACTR2, ALG1L1P, SMARCE1, TTI1, NCBP1, RPL7L1, TBL3, EIF5, NPLOC4, COPS8, IREB2, IRF2BP2, FARSA, S100G, KIF14, TUBGCP2, THAP5, SEC61G, SAE1, SNRNP48, POLR2K, TP53RK, H2AC14,
CCT5, ANAPC1, WDR75, AP2S1, THOC7, GYPE, GAK, POLR3C, SRBD1, TFIP11, EXOSC4, CDK9, H2BC6, PCBP1, IPO11, INTS2, NKAP, RNF113A, COPS2, NDOR1, TTI2, BCLAF1, PES1, EIF3M, WDHD1,
TRIAP1, GPS1, KDM5C, PRMT1, NOL12, TOP1, LCE1F, PMPCA, TPX2, PRC1, RPL13A, SLU7, MVD, CCT7, NMD3, TTC1, NOL6, SNRNP70, 729574, VDAC2, EEF1G, WFDC11, SYMPK, MTREX, CKS2,
C1D, KCNA2, TBP, MCM6, NAPG, RRM2, PSMG3, ELL, TRAPPC11, EIF2S1, ALG11, PTMS, POLR3K, CRCP, COX7C, CTPS1, BORA, GNL2, FBXO5, MIS12, RRS1, PSMB7, UPF1, SSRP1, CDC73,
RFC4, RPL35, YAE1, AKR1B15, SRSF1, AFG3L2, PSMA5, ATP6V1E1, EIF3C, AFG2A, ATP5F1B, NSL1, SMG6, UBA1, DDX10, RBMX2, MED22, UTP11, LDHA, SRFBP1, GRK2, RAB10, NCAPD2, LSG1, BMPR1A,
COPS4, PABPN1, HDAC3, RICTOR, HNRNPU, PDCD7, MIX23, MCM5, COPZ1, POTEI, TOP3A, KCMF1, GTF2H2C, DHFR2, WDR82, WDR25, SNRPB2, TINF2, SNRPC, RBBP6, PSMD3, ANAPC2, EXOC3, PDCD2, PAM16,
ZNF285, CDC37, GARS1, POLD3, KRTAP5-11, RPL23A, OGT, TCOF1, FBXO11, PRPF8, HGS, THOC1, INTS4, DDX6, OPA1, RBM17, MED7, USP39, RMP64, URI1, ZNF404, FCF1, ZWINT, THAP1, PRKAG2,
TANGO6, KRTAP4-2, RFC3, TPRKB, FBL, GTF2H4, WDR12, ATP5F1D, RAC1, POLR1C, CCDC59, METAP1, SPANXA2, TAF12, CPSF1, PNO1, TGS1, SNAPC4, DNAJC8, RRP7A, POLR2D, TTC4, MED12, UXT, EXOSC2,
HSF2, DYNC1H1, ISG20L2, MCM4, GFPT1, ELP4, PIGH, HINFP, MLST8, RMP24, GABPA, NDUFS5, RNPS1, WAPL, THG1L, AAR2, ZMAT5, TPR, CIAO1, DEXI, TIMM9, CD9, NAPA, MCM3, BUD23,
SLC39A7, NUDC, COX7B, CMIP, ZNF91, EXTL2, PCBP2, RPP40, RAMAC, CCT4, KRTAP9-2, COPE, ETF1, NVL, INTS1, VPS16, ALYREF, THOC3, CINP, GPN1, FURIN, NUFIP1, SMNDC1, MRPS10, WTAP,
HIGD1A, EAPP, TRIM49D1, GTF2A2, H3-4, MED19, TCF7L2, DHX37, DDX51, TOMM40, RACGAP1, PAK1IP1, PPP4R3A, CCNA2, PRELID3B, GML, CIAO2B, ERI1, SMC2, CAPZA2, SMAD4, RAD17, CCDC38, PISD, EIF3J,
NOL9, RPS27A, TICAM2, TIMM22, CAD, RPF1, GPKOW, UTP6, LIMS4, RIOK2, CHERP, CENPI, ISCA2, PSMD4, ATP5PB, BUD31, FDX2, MASTL, ABT1, TIPRL, RABL2A, UGT2B15, NDUFA5, NDUFB9, AP3S1,
PTPN11, PHAX, PGAM4, LETM1, SNUPN, ZNF486, LSM6, XRCC2, UBAP1, WFDC13, KRTAP5-6, ZBTB17, MEPCE, LIN9, SMS, SUZ12, SLC44A3, TAF1A, PFDN2, H3C15, YBX1, NGDN, CENPQ, YTHDC1, NOP14,
IMP4, ALDOA, ZNF596, MED20, RPL37, NDUFB10, SSX2, PRMT5, SFPQ, DDX5, DDX41, BNIP1, MYH9, SUPT6H, ARPIN-AP3S2, UTP18, ARMC7, PRPF6, ANAPC4, PSMG2, BAZ1B, FPGS, PA2G4, ACTB, ERCC2,
AKIRIN2, UQCRH, CACTIN, NUP214, PNISR, DNAJA1, RBM8A, PRPF18, TUBGCP6, CDC5L, EEF1E1, TIMM10, AP1G1, AHCTF1, PRPF40A, TPT1, RRP15, CCDC82, UTP25, GMPS, YEATS4, CYB5R4, RPP21, SLC25A3, GGTLC2,
GEMIN7, PCYT1A, MED23, ZNG1A, WDR36, INTS3, NOM1, CWC22, VPS25, MED10, HEPN1, FLII, TAS2R42, RINT1, VIRMA, PRB1, SPANXC, LYRM7, CENPA, H2AC16, ZNF407, LSM11, CRCT1, SPINT1, NUBP2,
RCN1, EIF6, NPAT
